# GSE217071_3_v_2_ythdf2_mouse

Organism: Mus musculus (genes given as human orthologs)
Source: Harmonizome dataset RummaGEO Gene Perturbation Signatures
Set type: gene perturbation
Association: gene-gene perturbation associations by differential expression of genes across RNA-seq samples from NCBI GEO
Measurement: gene expression by RNA-seq

yc5 oe ctr 24h cell line gc1 spermatogonia cells ythdf2 ko time 24 h vs yc5 24h cell line gc1 spermatogonia cells ythdf2 ko time 24 h (RummaGEO, )

Increased expression (98):
- ACTB (actin beta)
- ADAMTS1 (ADAM metallopeptidase with thrombospondin type 1 motif 1)
- ADAMTSL5 (ADAMTS like 5)
- AEBP1 (AE binding protein 1)
- AKAP8L (A-kinase anchoring protein 8 like)
- ALYREF (Aly/REF export factor)
- ANKRD1 (ankyrin repeat domain 1)
- ANKRD12 (ankyrin repeat domain 12)
- APC (APC regulator of Wnt signaling pathway)
- ARID5A (AT-rich interaction domain 5A)
- ATF3 (activating transcription factor 3)
- ATOH8 (atonal bHLH transcription factor 8)
- ATXN2L (ataxin 2 like)
- BCAR1 (BCAR1 scaffold protein, Cas family member)
- BTG2 (BTG anti-proliferation factor 2)
- CALR (calreticulin)
- CCDC18 (coiled-coil domain containing 18)
- CCL2 (C-C motif chemokine ligand 2)
- CCN1 (cellular communication network factor 1)
- CCN2 (cellular communication network factor 2)
- CCNL2 (cyclin L2)
- CDR2L (cerebellar degeneration related protein 2 like)
- CEBPB (CCAAT enhancer binding protein beta)
- CENPE (centromere protein E)
- CENPF (centromere protein F)
- CEP290 (centrosomal protein 290)
- CFL1 (cofilin 1)
- CYP51A1 (cytochrome P450 family 51 subfamily A member 1)
- DDX39A (DExD-box helicase 39A)
- DDX5 (DEAD-box helicase 5)
- DHCR24 (24-dehydrocholesterol reductase)
- DUSP1 (dual specificity phosphatase 1)
- DUSP6 (dual specificity phosphatase 6)
- DUSP8 (dual specificity phosphatase 8)
- EDN1 (endothelin 1)
- EFS (embryonal Fyn-associated substrate)
- EGLN2 (egl-9 family hypoxia inducible factor 2)
- EGR1 (early growth response 1)
- ENC1 (ectodermal-neural cortex 1)
- EPHA2 (EPH receptor A2)
- ETV4 (ETS variant transcription factor 4)
- FADS2 (fatty acid desaturase 2)
- FAM43A (family with sequence similarity 43 member A)
- FARSA (phenylalanyl-tRNA synthetase subunit alpha)
- FASN (fatty acid synthase)
- FDFT1 (farnesyl-diphosphate farnesyltransferase 1)
- FDPS (farnesyl diphosphate synthase)
- FLNC (filamin C)
- FOS (Fos proto-oncogene, AP-1 transcription factor subunit)
- FOXM1 (forkhead box M1)
- GCN1 (GCN1 activator of EIF2AK4)
- HMGN5 (high mobility group nucleosome binding domain 5)
- IDI1 (isopentenyl-diphosphate delta isomerase 1)
- IER2 (immediate early response 2)
- IER5 (immediate early response 5)
- INSIG1 (insulin induced gene 1)
- INTS1 (integrator complex subunit 1)
- JUN (Jun proto-oncogene, AP-1 transcription factor subunit)
- KIF20B (kinesin family member 20B)
- KLF6 (KLF transcription factor 6)
- KLHDC9 (kelch domain containing 9)
- LAMA5 (laminin subunit alpha 5)
- LDLR (low density lipoprotein receptor)
- LIF (LIF interleukin 6 family cytokine)
- LRIF1 (ligand dependent nuclear receptor interacting factor 1)
- MED24 (mediator complex subunit 24)
- MSMO1 (methylsterol monooxygenase 1)
- MVK (mevalonate kinase)
- MYC (MYC proto-oncogene, bHLH transcription factor)
- OR6K3 (olfactory receptor family 6 subfamily K member 3)
- PARP3 (poly(ADP-ribose) polymerase family member 3)
- PHLDA1 (pleckstrin homology like domain family A member 1)
- PHLDB1 (pleckstrin homology like domain family B member 1)
- PLK2 (polo like kinase 2)
- PNISR (PNN interacting serine and arginine rich protein)
- PPP1R10 (protein phosphatase 1 regulatory subunit 10)
- PPP1R15A (protein phosphatase 1 regulatory subunit 15A)
- PSMC4 (proteasome 26S subunit, ATPase 4)
- PTGS2 (prostaglandin-endoperoxide synthase 2)
- PTPN23 (protein tyrosine phosphatase non-receptor type 23)
- PXN (paxillin)
- RANBP10 (RAN binding protein 10)
- RND3 (Rho family GTPase 3)
- RUSC2 (RUN and SH3 domain containing 2)
- SLC6A6 (solute carrier family 6 member 6)
- SMPD3 (sphingomyelin phosphodiesterase 3)
- SNAPC4 (small nuclear RNA activating complex polypeptide 4)
- SRSF11 (serine and arginine rich splicing factor 11)
- SSB (small RNA binding exonuclease protection factor La)
- TCIRG1 (T cell immune regulator 1, ATPase H+ transporting V0 subunit a3)
- TRIB1 (tribbles pseudokinase 1)
- TUBA1A (tubulin alpha 1a)
- TUFT1 (tuftelin 1)
- WIZ (WIZ zinc finger)
- WT1 (WT1 transcription factor)
- ZFP42 (ZFP42 zinc finger protein)
- ZNF518A (zinc finger protein 518A)
- ZSWIM8 (zinc finger SWIM-type containing 8)

Decreased expression (125):
ACADL, ACER3, ACP1, ALDH18A1, ALDH1L2, ALKBH5, ARRDC4, ASDURF, ASNS, BCAP31, BCAT1, BNIP3, BNIP3L, BSG, C18orf54, C5orf24, CA6, CANT1, CAP1, CARHSP1, CAST, CBX2, CCNG2, CHMP5, CLK1,
CLK4, CLNS1A, CLSTN1, COG4, COL1A2, CPNE8, CYP1B1, DCP2, DCUN1D3, DNAJC4, EEF2, EGLN3, EIF3E, EIF4B, EPB41L2, EPRS1, ERLIN1, ERO1A, FAM162A, FEM1B, FSTL1, GABARAPL1, GARS1, GLCE, GLIPR2,
GPBP1, GYS1, H1-0, HAX1, HILPDA, HMOX1, HSPA9, IGFBP4, IPO5, JOSD1, KLHL24, KRT19, LMBRD1, LOX, LRPAP1, MAP1LC3B, MARCHF6, ME1, MSH6, MTNR1B, NARF, NCAM1, NCKAP1, NDRG1, NIBAN1,
NPC2, NUCKS1, NUPR1, OGA, OSTF1, P4HA2, PABPC1, PCBP2, PCK2, PCYOX1, PDK1, PGK1, PGRMC1, PHF10, PIGA, PIGN, PLEKHA5, PLIN2, PSAT1, PTPN11, PTX3, RAB31, RPL6, SARS1, SCAMP1,
SCARB2, SCPEP1, SERINC1, SERINC3, SERPINE1, SFT2D2, SLC16A3, SLC7A5, SMTNL2, SOAT1, STBD1, TGFBRAP1, THAP12, TIMP2, TM9SF2, TNKS2, TPI1, UCP2, UQCRC2, USP22, VLDLR, VNN1, XRCC6, YWHAQ, ZNF664

Study: GSE217071
Link: https://rummageo.com/term-search?q=GSE217071
